# LJP006 MCF7 24H-withaferin-a-3.33

Organism: Homo sapiens
Source: Enrichr library LINCS L1000 Chem Pert
Set type: genes differentially expressed after treatment with a drug or compound
Resource: https://clue.io/

Up-regulated or higher (145):
- ACAN (aggrecan)
- TNFSF9 (TNF superfamily member 9)
- COL7A1 (collagen type VII alpha 1 chain)
- RHOF (ras homolog family member F, filopodia associated)
- MXI1 (MAX interactor 1, dimerization protein)
- CCN2 (cellular communication network factor 2)
- UBXN4 (UBX domain protein 4)
- FTH1 (ferritin heavy chain 1)
- CRISPLD2 (cysteine rich secretory protein LCCL domain containing 2)
- IDS (iduronate 2-sulfatase)
- MT1X (metallothionein 1X)
- TGFBI (transforming growth factor beta induced)
- HSPA6 (heat shock protein family A (Hsp70) member 6)
- MICB (MHC class I polypeptide-related sequence B)
- ANKRD12 (ankyrin repeat domain 12)
- NOSIP (nitric oxide synthase interacting protein)
- GABARAPL1 (GABA type A receptor associated protein like 1)
- RGS2 (regulator of G protein signaling 2)
- HSPH1 (heat shock protein family H (Hsp110) member 1)
- ABHD4 (abhydrolase domain containing 4, N-acyl phospholipase B)
- FOS (Fos proto-oncogene, AP-1 transcription factor subunit)
- PPP1R15A (protein phosphatase 1 regulatory subunit 15A)
- AKR1B1 (aldo-keto reductase family 1 member B)
- SQSTM1 (sequestosome 1)
- NFIL3 (nuclear factor, interleukin 3 regulated)
- LAMC2 (laminin subunit gamma 2)
- NUPR1 (nuclear protein 1, transcriptional regulator)
- NDRG1 (N-myc downstream regulated 1)
- FN1 (fibronectin 1)
- RELB (RELB proto-oncogene, NF-kB subunit)
- IER2 (immediate early response 2)
- IL1R2 (interleukin 1 receptor type 2)
- WT1 (WT1 transcription factor)
- KRT6A (keratin 6A)
- KCTD5 (potassium channel tetramerization domain containing 5)
- CEMIP (cell migration inducing hyaluronidase 1)
- ANXA1 (annexin A1)
- CTSB (cathepsin B)
- CLU (clusterin)
- NPC1 (NPC intracellular cholesterol transporter 1)
- FHL2 (four and a half LIM domains 2)
- PHGDH (phosphoglycerate dehydrogenase)
- LAMB3 (laminin subunit beta 3)
- GPRC5A (G protein-coupled receptor class C group 5 member A)
- HBB (hemoglobin subunit beta)
- TSC22D1 (TSC22 domain family member 1)
- DDIT3 (DNA damage inducible transcript 3)
- MT1E (metallothionein 1E)
- AKR1C1 (aldo-keto reductase family 1 member C1)
- PLAU (plasminogen activator, urokinase)
- NBPF10 (NBPF member 10)
- TMEM45A (transmembrane protein 45A)
- CDH6 (cadherin 6)
- PLEKHO2 (pleckstrin homology domain containing O2)
- ADM (adrenomedullin)
- LRP4 (LDL receptor related protein 4)
- DNAJB1 (DnaJ heat shock protein family (Hsp40) member B1)
- RAMP1 (receptor activity modifying protein 1)
- PRSS21 (serine protease 21)
- NPC2 (NPC intracellular cholesterol transporter 2)
- TBX3 (T-box transcription factor 3)
- RNMT (RNA guanine-7 methyltransferase)
- CBR3 (carbonyl reductase 3)
- BIN1 (bridging integrator 1)
- TNFRSF12A (TNF receptor superfamily member 12A)
- PXDC1 (PX domain containing 1)
- KRT17 (keratin 17)
- SFN (stratifin)
- MAP1LC3B (microtubule associated protein 1 light chain 3 beta)
- LPIN1 (lipin 1)
- PHF1 (PHD finger protein 1)
- DEGS1 (delta 4-desaturase, sphingolipid 1)
- MT1M (metallothionein 1M)
- UBE2B (ubiquitin conjugating enzyme E2 B)
- SLC48A1 (solute carrier family 48 member 1)
- KDM3A (lysine demethylase 3A)
- TXNIP (thioredoxin interacting protein)
- MAFB (MAF bZIP transcription factor B)
- TXNRD1 (thioredoxin reductase 1)
- CYLD (CYLD lysine 63 deubiquitinase)
- NKX3-1 (NK3 homeobox 1)
- PDZK1IP1 (PDZK1 interacting protein 1)
- KLHL24 (kelch like family member 24)
- EGR1 (early growth response 1)
- SAT1 (spermidine/spermine N1-acetyltransferase 1)
- ATP6V1D (ATPase H+ transporting V1 subunit D)
- GTF2IRD1 (GTF2I repeat domain containing 1)
- MT1F (metallothionein 1F)
- TSC22D3 (TSC22 domain family member 3)
- SLC7A11 (solute carrier family 7 member 11)
- FOSL2 (FOS like 2, AP-1 transcription factor subunit)
- SDC4 (syndecan 4)
- CADM1 (cell adhesion molecule 1)
- MT1HL1 (metallothionein 1H like 1)
- GPX3 (glutathione peroxidase 3)
- CDA (cytidine deaminase)
- TM4SF1 (transmembrane 4 L six family member 1)
- HMOX1 (heme oxygenase 1)
- GADD45A (growth arrest and DNA damage inducible alpha)
- MT1H (metallothionein 1H)
- SNX11 (sorting nexin 11)
- RIT1 (Ras like without CAAX 1)
- TUFT1 (tuftelin 1)
- NEU1 (neuraminidase 1)
- PSAT1 (phosphoserine aminotransferase 1)
- AKR1C2 (aldo-keto reductase family 1 member C2)
- HSP90B1 (heat shock protein 90 beta family member 1)
- COL9A3 (collagen type IX alpha 3 chain)
- ME1 (malic enzyme 1)
- TBP (TATA-box binding protein)
- ATF3 (activating transcription factor 3)
- LDLR (low density lipoprotein receptor)
- ELL2 (elongation factor for RNA polymerase II 2)
- P4HA2 (prolyl 4-hydroxylase subunit alpha 2)
- PAX8 (paired box 8)
- CHMP1B (charged multivesicular body protein 1B)
- MYO10 (myosin X)
- MSLN (mesothelin)
- KCNJ16 (potassium inwardly rectifying channel subfamily J member 16)
- FADS1 (fatty acid desaturase 1)
- MT1G (metallothionein 1G)
- PPARD (peroxisome proliferator activated receptor delta)
- PEA15 (proliferation and apoptosis adaptor protein 15)
- CRYAB (crystallin alpha B)
- BNIP3L (BCL2 interacting protein 3 like)
- SLC1A3 (solute carrier family 1 member 3)
- SLC1A4 (solute carrier family 1 member 4)
- CCN1 (cellular communication network factor 1)
- S100A2 (S100 calcium binding protein A2)
- DUSP1 (dual specificity phosphatase 1)
- MIR22HG (MIR22 host gene)
- KRT16 (keratin 16)
- SLPI (secretory leukocyte peptidase inhibitor)
- GLS (glutaminase)
- LYPD1 (LY6/PLAUR domain containing 1)
- TGFA (transforming growth factor alpha)
- ZBED2 (zinc finger BED-type containing 2)
- GADD45B (growth arrest and DNA damage inducible beta)
- MLLT11 (MLLT11 transcription factor 7 cofactor)
- RBKS (ribokinase)
- PI3 (peptidase inhibitor 3)
- CYB5R1 (cytochrome b5 reductase 1)
- DNAJB2 (DnaJ heat shock protein family (Hsp40) member B2)
- FOSL1 (FOS like 1, AP-1 transcription factor subunit)
- PRUNE1 (prune exopolyphosphatase 1)

Down-regulated or lower (124):
ABCD3, ADCY1, AGR2, AGTR1, ANP32A, ARHGDIB, C1QBP, C2CD5, CA12, CCNA2, CDK1, CEACAM1, CNN3, CPOX, CXCL12, CYB5A, DAG1, DLGAP5, DUT, EIF5A, ERLIN1, ESR1, FABP5, FBP1, FEN1,
FGFR2, FRZB, GABRP, GATA3, GATM, GINS1, GJA1, GPD1L, GREB1, GSN, HDGFL3, HNRNPD, HPGD, HSD17B2, IARS2, IGFBP4, KPNA2, LAMB1, LGALS3, LGALS3BP, LMNB1, LOXL1, LY6E, LYPLA1, MAD2L1,
MAN1A1, MCM2, MELK, MID1, MRPL12, MTHFD1, MYB, MYOF, NAT1, NEDD9, NEK2, NHERF1, NPY1R, NR2F2, NRIP1, NUP85, PAICS, PBX1, PCCB, PCLAF, PCNA, PDGFD, PDZRN3, PIH1D1, PLK1,
PLN, PLS1, POLE2, POLE3, PRC1, PRKCD, PRPF4, PRR11, PRSS23, PTGDS, PYCARD, RAB25, RFC3, RRM2, RUVBL1, SCCPDH, SEPTIN9, SERBP1, SERPINB9, SKIC8, SKP2, SLC37A4, SLC39A6, SLC5A6, SORL1,
SOX4, SPDEF, SRSF1, STMN1, STOML2, STS, TBC1D9, TFF1, TIMELESS, TIMM9, TMPO, TOP2A, TPBG, TSPAN13, TSPAN8, TTC39A, TUBB, TUBG1, TYMS, TYRP1, UBR7, VTCN1, XBP1, ZWINT
